CPC006 NOMO1 6H-m-3m3fbs-80.0
Homo sapiens, Enrichr library LINCS L1000 Chem Pert

Set type: genes differentially expressed after treatment with a drug or compound
Resource: https://clue.io/

Up-regulated or higher (90):
AAGAB, AFF1, ANGEL2, ARHGAP26, ARHGEF16, ATG3, ATP5F1D, ATP5MG, ATP5MJ, ATP9A, AZI2, BAHD1, BFAR, BID, BLVRB, BNC1, CACNB1, CAPN10, CASKIN2, CAV1, CD53, CD55, CD81, CDC42BPA, CDK10,
CDK6, CHD2, CLN3, CLN8, COPE, CRB1, CREBBP, CTNNA1, CXCR6, CYB561, CYP4F11, DLG4, DYNC1LI2, EGFR, EHD1, EP300, FAM234B, FOXG1, FRZB, GFAP, GPLD1, HIF3A, ID2, IDH2, IFNA2,
IGFBP1, IGFBP2, IGKC, IL13RA1, ITGA2B, JPT2, KIF20A, LGI1, LMF2, MAP3K11, MARCKS, MEAK7, MIF, MIIP, MKNK1, MOG, NEU2, OR1D2, OTUB1, PDIA6, PGGHG, PIP4K2B, PKIG, PLP2, PLPBP,
PTPRO, RETREG2, RUNX1, SSBP2, TCF21, WBP1L, ZNF783, ZNF787, ZNF79, ZNHIT2, ZNHIT3, ZNHIT6, ZPBP, ZRSR2, ZSCAN12

Down-regulated or lower (100):
- COLGALT2 (collagen beta(1-O)galactosyltransferase 2)
- GRIN1 (glutamate ionotropic receptor NMDA type subunit 1)
- FNDC11 (fibronectin type III domain containing 11)
- CCL8 (C-C motif chemokine ligand 8)
- DOK1 (docking protein 1)
- IARS2 (isoleucyl-tRNA synthetase 2, mitochondrial)
- PNLIPRP1 (pancreatic lipase related protein 1)
- PYGL (glycogen phosphorylase L)
- RPL18 (ribosomal protein L18)
- APAF1 (apoptotic peptidase activating factor 1)
- NR2F6 (nuclear receptor subfamily 2 group F member 6)
- RAP1GAP (RAP1 GTPase activating protein)
- CHEK1 (checkpoint kinase 1)
- NAXD (NAD(P)HX dehydratase)
- TRPM3 (transient receptor potential cation channel subfamily M member 3)
- ITGB3 (integrin subunit beta 3)
- CARD8 (caspase recruitment domain family member 8)
- MYCBP2 (MYC binding protein 2)
- MVB12B (multivesicular body subunit 12B)
- DFFB (DNA fragmentation factor subunit beta)
- EPB41L1 (erythrocyte membrane protein band 4.1 like 1)
- MPZL1 (myelin protein zero like 1)
- COMMD8 (COMM domain containing 8)
- EIF4EBP1 (eukaryotic translation initiation factor 4E binding protein 1)
- IL22RA1 (interleukin 22 receptor subunit alpha 1)
- PNLIPRP2 (pancreatic lipase related protein 2 (gene/pseudogene))
- PMP22 (peripheral myelin protein 22)
- CDC6 (cell division cycle 6)
- GMNN (geminin DNA replication inhibitor)
- ABI2 (abl interactor 2)
- RARB (retinoic acid receptor beta)
- CDKN1A (cyclin dependent kinase inhibitor 1A)
- DRAM1 (DNA damage regulated autophagy modulator 1)
- ZNF329 (zinc finger protein 329)
- UBR7 (ubiquitin protein ligase E3 component n-recognin 7)
- GPLD1 (glycosylphosphatidylinositol specific phospholipase D1)
- ACOT7 (acyl-CoA thioesterase 7)
- JADE2 (jade family PHD finger 2)
- EVL (Enah/Vasp-like)
- ENTPD4 (ectonucleoside triphosphate diphosphohydrolase 4)
- IDUA (alpha-L-iduronidase)
- GRK3 (G protein-coupled receptor kinase 3)
- IGF2BP2 (insulin like growth factor 2 mRNA binding protein 2)
- CAPN1 (calpain 1)
- EVPL (envoplakin)
- BCKDHB (branched chain keto acid dehydrogenase E1 subunit beta)
- DHX38 (DEAH-box helicase 38)
- PSG3 (pregnancy specific beta-1-glycoprotein 3)
- AIM2 (absent in melanoma 2)
- CHRNA3 (cholinergic receptor nicotinic alpha 3 subunit)
- SCP2 (sterol carrier protein 2)
- FGF14 (fibroblast growth factor 14)
- ITSN1 (intersectin 1)
- IMPG2 (interphotoreceptor matrix proteoglycan 2)
- EIF3H (eukaryotic translation initiation factor 3 subunit H)
- EAF2 (ELL associated factor 2)
- TSPAN4 (tetraspanin 4)
- KCNMA1 (potassium calcium-activated channel subfamily M alpha 1)
- COPS7B (COP9 signalosome subunit 7B)
- TRAM2 (translocation associated membrane protein 2)
- CHIC2 (cysteine rich hydrophobic domain 2)
- APBA3 (amyloid beta precursor protein binding family A member 3)
- BATF (basic leucine zipper ATF-like transcription factor)
- KDM4B (lysine demethylase 4B)
- ATP2C1 (ATPase secretory pathway Ca2+ transporting 1)
- CBFA2T2 (CBFA2/RUNX1 partner transcriptional co-repressor 2)
- LAPTM5 (lysosomal protein transmembrane 5)
- HYOU1 (hypoxia up-regulated 1)
- ARMH3 (armadillo like helical domain containing 3)
- ESRRA (estrogen related receptor alpha)
- ADAM22 (ADAM metallopeptidase domain 22)
- ADGRE5 (adhesion G protein-coupled receptor E5)
- DSG2 (desmoglein 2)
- CEP135 (centrosomal protein 135)
- CETN3 (centrin 3)
- RACK1 (receptor for activated C kinase 1)
- PRDX3 (peroxiredoxin 3)
- HUS1 (HUS1 checkpoint clamp component)
- GLS (glutaminase)
- MAPK13 (mitogen-activated protein kinase 13)
- WASF3 (WASP family member 3)
- CRX (cone-rod homeobox)
- ATXN2L (ataxin 2 like)
- GNL3L (G protein nucleolar 3 like)
- COPS8 (COP9 signalosome subunit 8)
- GATA3 (GATA binding protein 3)
- CRIPT (CXXC repeat containing interactor of PDZ3 domain)
- CAPRIN1 (cell cycle associated protein 1)
- SLC26A1 (solute carrier family 26 member 1)
- CACNG4 (calcium voltage-gated channel auxiliary subunit gamma 4)
- CACFD1 (calcium channel flower domain containing 1)
- NPBWR2 (neuropeptides B and W receptor 2)
- BECN1 (beclin 1)
- BAD (BCL2 associated agonist of cell death)
- CNOT6 (CCR4-NOT transcription complex subunit 6)
- BNIP3 (BCL2 interacting protein 3)
- MTNAP1 (mitochondrial nucleoid associated protein 1)
- PIK3C2B (phosphatidylinositol-4-phosphate 3-kinase catalytic subunit type 2 beta)
- RRP1B (ribosomal RNA processing 1B)
- AQP4 (aquaporin 4)
